Organism: Homo sapiens
Source: Enrichr library L1000 Kinase and GPCR Perturbations
Set type: genes differentially expressed after knockdown, knockout, mutation or overexpression of the named gene
Resource: https://clue.io/

Up-regulated or higher (300):
ABTB2, ACAP1, ACHE, ACR, ADAM12, ADAM3A, ADCY10, ADGRD2, ADGRF1, ADRA1A, ADRA1B, AFF2, AGAP2, AGBL3, AIPL1, ALX3, ANKMY1, ANKRD10, AP4E1, APBA1, ARSB, ASIC3, ATP2B3, ATXN3L, B3GALT5,
BPESC1, BRS3, C19orf73, C1orf159, CACNA1C, CACNA1G, CARD14, CARD9, CBX8, CCDC106, CCDC71, CCDC82, CCKAR, CCNJL, CCR4, CDY1, CELF3, CERNA1, CFAP46, CHRNA4, CHRNA6, CHRNB4, CLEC16A, CLEC4M, CLTCL1,
CNGB1, CNOT4, CNPY4, CPLX2, CRISP1, CRTC1, CRX, CRYGB, CTAGE11P, DCC, DENND2A, DIO3, DLG4, DMPK, DRD1, DRD2, DUSP21, DUX1, DVL2, EDDM3A, EEF2, EFNA2, EPO, ESRRB, ETV7,
EXOSC1, FAM182B, FAM204A, FBXO4, FBXW10B, FLJ13224, FOXL1, FOXN3-AS2, GABRQ, GBX1, GCKR, GFM1, GH2, GIPR, GJA9, GLP2R, GNAT1, GNRHR, GP5, GPR12, GPR135, GPR162, GPR25, GPR4, GPX5,
GRIP1, GUCY1B2, GUCY2D, GUCY2F, H2AC15, H2AP, H2BC13, H4C4, H4C7, HCRT, HES2, HEXA-AS1, HIC1, HOXA2, HOXB8, HR44, IFNW1, IGHV5-78, IL36A, IMPG1, INHA, INSL5, ITGB1, JAK3, KCNK13,
KIAA0319, KIF25-AS1, KIR2DL3, KIR3DL1, KIRREL1, KLHL35, KNL1, KRTAP2-4, KRTAP4-7, LATS1, LCOR, LHCGR, LINC02249, LOC100130354, LOC100505960, LOC389906, LOC400084, LOC646934, LTB4R2, MAGEC3, MAML3, MAU2, MBOAT7, MC3R, MCF2L2,
MECP2, MED27, MEF2D, MEGF8, MGC13053, MLNR, MR1, MROH9, MTOR, MUSK, MYO3A, MYO7B, NDUFAF5, NEUROG3, NME8, NPHP1, NPVF, NR2E3, NR5A1, NRDE2, NRF1, NSUN7, NUDT7, NXPH4, NYX,
OGFR, OPRM1, OR10H2, OR1F2P, OR1G1, OR2F2, OR2J2, OR3A1, OR7A10, OR7C1, PAQR5, PBOV1, PCDH11X, PCDHA10, PCDHA6, PCDHGA11, PCNX2, PDE12, PDE1B, PDE6A, PDE7B, PIGL, PKDREJ, PLA2R1, PLAAT2,
PLCH2, PMFBP1, POLR2A, POU3F1, POU6F1, PPARA, PRDM9, PRKCA, PRLH, PSD, PURG, PVT1, RAB9BP1, RAG2, RAVER2, RBM12B-AS1, RFPL1, RFX1, RGS12, RGS14, RGS6, RNF167, ROM1, RPL11, RPL13A,
RS1, SARDH, SCAND2P, SCN2B, SEC14L3, SEMA7A, SERGEF, SH3BP2, SH3PXD2A, SIX5, SIX6, SLC19A4P, SLC22A13, SLC25A6, SLC2A11, SLC2A4, SLC9A5, SMAD6, SMIM2, SNTB2, SNX29P2, SOCS1, SOCS5, SOX30, SP3P,
SPIN2A, ST3GAL4, STEEP1, STIM1, SYCE1L, TAS2R8, TAS2R9, TBX5, TCP10L3, TEF, TEX15, TIGD6, TLL1, TNFRSF10D, TNFRSF8, TP53AIP1, TPI1, TREML2, TRIB1, TRMT44, TRPC3, TRPC5, TSHZ2, TTC21B, TTC22,
TTC38, TULP1, UBR4, USP29, VDAC1, VENTX, VHL, VWA7, WNT6, WRNIP1, ZKSCAN8, ZNF205, ZNF214, ZNF234, ZNF335, ZNF407, ZNF460, ZNF500, ZNF549, ZNF613, ZNF771, ZNF780B, ZNF787, ZNF80, ZNF81

Down-regulated or lower (300):
ABCA4, ABRAXAS2, ACRV1, ADAM20, ADAM5, ADAMTS13, ADAMTSL4, ADRB1, AKAP3, AKTIP, ALDOAP2, ANGPTL7, ANKRD26, ANKRD40, APAF1, ARHGEF15, ARL1, ART1, ASCL3, ASIC2, ASMT, ATP5PD, ATP5PO, AZGP1P1, B3GNT4,
BLTP3B, BRCA2, BTBD7, BTC, BTF3, BZW2, C10orf95, CACNA1S, CACNB1, CASP4, CASR, CBL, CBX2, CCDC33, CCDC57, CCNI, CCSER2, CDC14A, CDK5RAP2, CDKL5, CDX4, CEP15, CEP152, CEP250, CEP295,
CFAP70, CGREF1, CHAT, CHRM4, CHRNA2, CHRNB3, CHRNG, CLASP2, CNGB3, CNTN2, CNTNAP3B, COPB2, CREG1, CRH, CRYBB2, CTRC, CWF19L1, CYLC1, CYP3A43, DAB1, DCAF13, DGCR5, DLGAP1, DNAJA4, DTX2P1-UPK3BP1-PMS2P11,
DUS4L, E2F2, ELP6, EMX1, ENOPH1, EPHA1, EPOR, FAM224A, FAM30A, FAM66D, FASTKD2, FLT4, FMO6P, FRMD1, FRS3, FSHR, GABRG3, GALR3, GART, GAS8-AS1, GAST, GCGR, GDF5, GEMIN8, GGTLC2,
GJD2, GLP1R, GNRH2, GPR50, GRK2, GRPR, GSN-AS1, GSTCD, GSTT4, GTF3C3, HAUS6, HCN4, HDAC11, HDAC6, HEYL, HIVEP3, HNF1A, HNRNPD, HOXB9, HRC, HTR2A, IARS2, IFNA10, IFNA16, IFNA17,
IFNA4, IFNA6, IFNA7, IGKV1D-8, IGLV6-57, IL19, IMPG2, INCENP, INTS3, IRS4, ITFG2, IVD, KCNAB3, KCNC3, KCNMB2, KLHL9, KMT2A, KMT2D, KRT19P2, KRT33B, KRT76, KRT9, KYAT1, LDB3, LENEP,
LGALS14, LLGL1, LOC100129648, LOC100130331, LOC100131510, LOC100131532, LOC100507284, LOC644450, LY6G6E, LZTR1, MADCAM1, MATN1, MBTPS2, MECOM, MMS19, MTMR10, MTNR1A, MVK, MYCNOS, MYL3, NCAPH2, NCKAP1, NDST4, NEUROD6, NFRKB,
NFX1, NOS1, NPAT, NR2C1, NUDT13, NUP214, NUP54, NUP88, ODAD2, ODF1, OMG, OR10H1, OR12D2, OR2J3, OSGEPL1, PABPC1, PAPPA2, PART1, PAXBP1, PCDHGB6, PDGFB, PDZD7, PGAP2, PGK2, PHLDB1,
PIGO, PIK3R4, POLG, POLR1F, PRDM4, PRDM5, PRIM2, PRPH2, PRSS1, PSORS1C2, RAB30, RAD52, RBMS2, RBMY2FP, RCC1L, RDH8, RECQL5, REG1CP, RFX3, RGSL1, RIF1, RLBP1, RLIG1, ROBO3, RPL10A,
RPL12, RPL13, RPL24, RPL29, RPL3, RPL31, RPL35, RPL35A, RPL5, RPL7, RPN1, RPS16, RPS25, RPS3A, RPS7, RRH, RUNX2, RWDD3, SCAMP5, SCGB1D1, SCTR, SGCA, SIRT4, SLC30A3, SLC30A9,
SLC35A5, SLC5A5, SLC66A3, SLC68A1, SLC8A1, SLC9A3, SMAD4, SPACA1, ST7L, SYNGR4, SYT2, TAF6L, TAS2R13, TAS2R7, TBX4, TEX28, TIMM17B, TMPRSS15, TNNI3K, TOB1, TOM1L2, TPT1, TPT1P8, TRIM10, TRPC7,
TUB, TUBA8, TXNRD2, UBAP2, UBE2D4, UBE4A, ULK4, USH2A, USP12, USP49, VIP, VPS13A, WDR4, YTHDC1, ZDHHC6, ZFR2, ZMYM2, ZNF141, ZNF175, ZNF197, ZNF208, ZNF236, ZNF276, ZNF507, ZNRF4

Set: TEK knockdown 96h MCF7
